Organism: Mus musculus
Source: Enrichr library Gene Perturbations from GEO
Set type: genes differentially expressed after knockdown, knockout, mutation or overexpression of the named gene
Resource: http://www.ncbi.nlm.nih.gov/geo/

Up-regulated or higher (297):
Krt86, 2410024N13Rik, 4930402K13Rik, Khdc1a, Per2, Tdpoz2, Vxn, Usp2, Fam43b, Gm2837, Cyp3a13, Scgb1b27, Trhde, Stox1, Por, Akr1c13, Spata7, Nnmt, Gm4884, Syde2, Per3, Or5p6, Rgs16, Scd4, Hormad2,
Acnat2, Adgrg6, Krt90, 4930578I06Rik, Ier2, Prodh, 4930447F04Rik, Or52s1b, Lce1c, Dipk2b, Klra19, Rhobtb1, H2-M10.1, Pramel7, Iqcg, Ssxb13, Mt2, Tktl1, Pls1, Angptl8, Actn1, Pitpnm2, Snapc5, Catspere2, Tmprss11c,
A630072M18Rik, Aacs, Serpinb1a, Zfp950, Or4f47, Trh, Tsku, Hamp2, Slc25a2, Tef, AY512915, Spred1, Bhlhe40, Sycp3, Junb, Gsta5, Cabp1, Mir22, Pfkfb1, Lrrtm1, Sh2d1b1, Cyp2d37-ps, Cypt12, Gimap5, Stard9,
Snord37, Ak4, Gypc, Gins1, Zbtb16, Gadd45a, D230041D01Rik, A1cf, Spink4, Arrdc3, Or1e29, Klra20, Slc28a2, Foxo1, Nfatc4, Or5b107, Wee1, Btbd19, Spata45, Insig1, 1700019M22Rik, Clic3, Ccdc78, Vmn2r78, Rab13,
Cripto, Osbpl5, Smco2, Naaladl2, Gls2, Hif3a, Lrg1, Arrdc5, Ciart, Gda, Prnp, Pmp2, Cyp2a22, Or4c31, B3galt1, Fkbp5, Gck, Il1r1, G0s2, Or52d3, Gabrb1, Tmt1a3, Mir592, Wdr62, Izumo2,
Dbh, Esr1, 4930584F24Rik, Osgin1, Gm14403, Ctla2a, Prg4, 4933407L21Rik, Lonrf3, Acot3, Mrgprb3, Mir125a, Or2t43, Gm725, Vegfa, Chst9, Fcamr, Or2y3, Sbpl, Mag, Klf10, Nobox, Kcnj16, Svs6, Tmc7,
Ca3, Snord14d, Mlxipl, Mir9-3, Ido2, Cabcoco1, Ropn1l, Slco1a4, Or4a80, Gm10144, Septin12, Kif22, Gsta3, Ptgfr, Or52s6, Slc41a2, Ranbp3l, Zfp353-ps, Nrg4, Papss2, Fnip2, Dsg1c, Slc46a3, Gstt3, Or10a3b,
Ngef, Dbp, Mtss1, Plaat1, 1700008P02Rik, Adam39, Il6ra, Or10x4, Slc16a5, Atp6v0d2, Or6b2, Tfrc, Sfxn1, Kcnk5, Themis, Lrtm1, Trim45, Gsta1, Ntrk2, Mir505, Txnip, Bpifb1, Ppp1r3b, Gm11437, Cfap184,
Uroc1, Snord14e, Dlgap5, Nmrk1, Slc9a2, Cd36, Mup6, Slc10a2, Mid1ip1, Leng1, Lgi1, Gm5544, Zfp616, Map2k6, Lonrf1, Sult1a1, Rorc, C4a, Upp2, Sult1e1, Phlda1, Spry4, Tex55, Slc25a31, Saa4,
Gm5084, Gucy2c, Akr1c19, Ddah1, Pcdhb12, Thrsp, Cyp39a1, Ahrr, Serpina1f, Serpina6, Fgf10, 4933428G20Rik, Cyp2a5, Ces1d, Adra1b, Zfp36l1, Slc16a12, Dhcr24, AI503316, Afmid, Xlr4c, Hbq1a, Sirpd, Gm1549, Bglap3,
Nfkbiz, 3830403N18Rik, BC117090, Il24, Slc13a5, Or1e33, Atp6v1c2, Defb42, Arhgef33, Saa2, 4933436I01Rik, Inmt, BC025446, Or6p1, Snord116, Ecrg4, Hba-a1, Or2d2b, Frmd6, Myef2l, Fam209, Noct, Gm4956, Sumo1, Magea3,
Slc26a2, Wfdc6b, Or6c5, Nrep, Mt1, Jade2, Rn28s1, Aldh1b1, Mir17hg, Defb8, Dhrs7, Tspan4, Ramacl, Osbpl3, Trim24, Ifna9, Siah1b, Or10al3, Fthl17e, Rhox12, 1700048O20Rik, Hnmt

Down-regulated or lower (303):
Nrg2, Ly6a, Tmem92, Tlnrd1, Cd52, Or52e4, Or4k50, Zfp975, Selenbp2, Tmem62, Trpm2, Lrfn3, Clec5a, Hsd3b5, Tlr4, Snord7, Rgs18, Mir671, Or5d37, Mtnr1a, Ccnd1, Slc6a20b, Igfbp1, Or1e25, 4930449I24Rik,
Slco1a1, Cxcl9, Tbx2, Tubb5, Nt5e, Gpr63, Nabp1, G2e3, Tmsb4x, Abtb2, Art2a, Wnt8a, Mpo, Maged1, 2310057J18Rik, Zfp119a, Apbb1, Msr1, Slc30a10, Stfa3, Carmil1, Or4p19, Gsdmc2, Gvin-ps3, Egfr,
Eomes, Or10j27, Sirt3, Or8b53, Or5ak23, Lxn, Mab21l2, Irgm2, Tgm4, F630048H11Rik, Sort1, Clpx, Ms4a4c, Gsdma, Mir101b, Tas2r103, Cidec, Asap2, Or2l13, AI747448, Cd53, Kin, Gbp2b, Or1e32, Fcgr4,
Cyba, Or5w11, Depp1, C6, Slco1a8, Irf6, Or5al1, Lrrc55, A530064D06RIK, Sult2a4, Got1, Kbtbd8, Cd48, Or3a1c, Pfkp, Srgn, Lrit2, Or6c3b, Trgv6, Thbd, Zfp820, Il2rg, H1f2, Laptm4b, 4921509C19Rik,
Cytip, Tmem202, Ablim3, Xlr3b, Or5p72, Peg3, Mapkapk2, Laptm5, Ren1, Lepr, Scd2, Lilrb4a, Cxcr4, Clec4a1, Lum, Or11g27, Samhd1, Klra14-ps, Trim2, 5830417I10Rik, Mir302a, Anxa1, Rarres1, Slc16a1, Cx3cr1,
Pdia6, Creld2, Or10q1b, Entpd1, Fundc2b, Ppargc1a, Gpnmb, Vmn2r14, Uap1l1, Lyz1, Vim, Mir140, Or13a25, Or1j16, H2ac4, Slc16a10, Zfp235, Sccpdh, Or10v9, Acvrl1, Psg16, Tsc22d1, Ifna11, Csf1r, Reg3a,
Dock2, Csrp2, Gm1971, Aif1, Ccnb1ip1, Nup93, Adamdec1, Sult6b1, Spats2, Or10v5, BC048546, Gbp4, Gm15760, Serpina4-ps1, Lrrc17, Prkd3, Or5ac15, Cd74, Slc15a3, Tmem229b, Rapsn, Nanos1, Or10a4, Tyrobp, H2-DMb2,
Mir543, Ehd4, Vmn1r168, Serpina3f, Ibsp, Fam111a, Mtbp, Synpr, LOC637260, Cybb, Stfa1, Sgpp2, Ifi47, 4932416K20Rik, Mb21d2, Avpr1a, Scn1b, Xlr, Sdf2l1, Mterf2, H2-Aa, Sephs1, Cdc42ep2, Or5al7, Gadd45g,
Ly6c1, Gm12618, Asns, Mmp3, BC028528, Mir199a-2, Mir100, Ptafr, Hyou1, Akip1, Foxb1, Omt2b, BC023105, Cd68, Gbp2, Ctss, Timd4, Gbp11, H2-Ab1, H2ax, H2-DMa, Ccr2, Pde4b, Anxa2, Gm4832,
Cyp7b1, Gbp6, Or51a10, Hhex, Slc15a2, Sprr1b, Or6c1b, Septin11, Ifi30, Tpd52, Cdc42ep3, Or52n2, Dpy19l1, Or2aj5, Stat1, Elovl3, Ccn1, Ston1, Efemp1, Dchs1, Psg18, Snord87, Lyz2, Six4, Ppp1r3g,
Rasd1, Gm11541, Hace1, Cxcl10, Il7r, Pgm3, Gatm, Slc35b1, Zfp882, Or1d2, Fcgr1, Klrb1c, Saa3, Hmox1, Or9g10, Ly86, Zswim7, Prkcd, Slc25a22, Lgals3bp, Napsa, Mug7-ps, Olfr100, Lpl, C130026L21Rik,
Tgtp1, Akr1b8, Tctn3, Obp2a, Gbgt1, Etnppl, Spib, Tnfsf10, Abhd16b, H2-Eb1, Vmn2r6, Gja1, Gvin2, Arhgap11a, Rnase2a, Ndn, Smok2a, Fign, Tubb2a, Or7g20, Pld4, Ccl3, Uggt2, Cdh1, Npas2,
Klrb1f, Gm4841, Oaz3

Gene set: Sirt3 KO mouse GSE30552 sample 444
Study: GSE30552
